# PPP1R17

Organism: Homo sapiens
Source: CM4AI KOLF21J CRISPRi Gene Perturbation Atlas, Harmonizome

Up-regulated genes (196):
SPEF2, NR4A3, CPXM1, SHQ1, ANXA1, GPX6, POLR1C, HAS1, LGSN, C1orf53, SEC14L3, NT5DC4, GJA3, CYP26A1, ANO3, CASP4, APOC4, KLK12, MYADML2, PCDHB13, OOSP4B, PITPNB, C14orf39, MYL4, DRD3,
ERICH6B, WDR64, MARCOL, SLC38A3, WDFY4, CTHRC1, PDCL, CD8B, IL23R, AZGP1, PPP1R3A, DBH, HCRTR1, ZCCHC12, CFAP97D2, MEIG1, CDK20, P2RX3, AHSG, LRRC72, CARNS1, SLC23A3, YIPF3, CEP85L, CEBPE,
RNF17, CLEC3A, OAZ2, GRHL3, COQ10A, RPL7A, PCDH12, HEPN1, CYP21A2, ZBED6, FCN1, PCDHGA9, GCKR, VAV1, PAX8, ATOH1, APOL6, MB, SPDYE6, TBC1D21, TRIM73, ITGA8, HERC4, KCNRG, TUBB8,
AJM1, BTBD16, B3GNT8, OLFML1, BTLA, ZNF831, KPNA2, AVPR1A, GPRASP3, SDR9C7, ARL3, EYA4, MLN, PPCDC, TPPP, PPP1R27, KCNK9, SIRPB1, CD274, ANGPTL7, C1QBP, RSPH4A, H3C3, CAPN9, TG,
TARM1, TREM2, MPP4, IL36R, KCNJ4, BMI1, DUSP5, EPO, ZEB2, TNFRSF13B, ANKRD60, LRRIQ3, SGCA, LRRC32, LAMB3, GCSAM, JPH2, DNASE1L2, NECTIN4, CYP27B1, ZMYND15, ALDH3A1, RAX, CNR2, KRTAP5-2,
AIPL1, APPBP2, SH3TC2, HNF4A, FIBIN, IRF8, PFKFB1, ZNF596, CFAP99, MPG, CST1, HLA-DPA1, MMRN1, ELOVL4, CTXND1, CLDN14, ISL2, SPNS2, SCN10A, NAA11, BLOC1S6, PTPRB, SPMIP3, DDN, ST18,
TXNDC17, TSPAN32, PCK1, ERVW-1, MBLAC1, PADI4, SERPINA5, SMIM34, SUSD2, LHX1, NLRP7, FOXA2, ARHGAP20, BCAT1, TMEM275, CCR9, CFAP65, TNFSF10, ZFPM2, GCM2, TAF9B, GJD2, ZC3H6, C7orf57, DERPC,
GCGR, GDE1, ETV7, ARHGDIB, IL21R, ADAM8, RGPD5, ECM1, CHAD, OPRM1, ZBTB16, WNK3, CHRND, COX5B, B3GALT2, MXRA5, OR5A2, NPIPB15, POM121L2, IL25, AMDHD1
